# 3hr amitriptyline

Organism: Rattus norvegicus
Source: Enrichr library TG GATES 2020
Set type: genes differentially expressed in rat or human cells and tissues after a compound
Resource: https://toxico.nibiohn.go.jp/english/

Genes (84):
Akap12, Akr1b7, Alas1, Alkbh1, Arhgef37, Arl11, Atxn1l, Casp12, Casp4, Ccl21, Cdc50b, Cemip2, Clca2, Cldn10, Col8a1, Crem, Crppa, Cstpp1, Cyp4v3, Dapk1, Dram1, Egr1, Eif3a, Enpp1, Ephx2,
Esm1, Etv5, Eva1a, Evi2b, Fam89a, Fbxo34, Fmo5, Fzd4, Gpam, Gpatch4, Gpr19, Ifit2, Ilf3, Irf1, Jam2, Klf4, Klf9, LOC100910237, LOC100911033, LOC102554796, Lpl, Mup4l1, MUP8, Nek1, Odf2l,
Pla2g4a, Ppan, Prlr, Rdx, RGD1559600, Rhpn2, Rpp38, Rps6ka3, Rrs1, RT1-T24-4, Rtp4, Sall1, Shisa3, Slc43a1, Slc44a1, Slfn3, Smc2, Sox17, Sult2a6, Tbc1d31, Tent2, Tnfaip3, Top2a, Trak1, Trim24,
Ugt2b34l1, Wrn, Xbp1, Xiap, Xk, Ythdf2, Zfp455l1, Zfp618, Znrf3
